Organism: Homo sapiens
Source: Enrichr library LINCS L1000 Chem Pert
Set type: genes differentially expressed after treatment with a drug or compound
Resource: https://clue.io/

Up-regulated or higher (127):
- INTS9 (integrator complex subunit 9)
- NPHP4 (nephrocystin 4)
- GNL3L (G protein nucleolar 3 like)
- LEPR (leptin receptor)
- WNT7A (Wnt family member 7A)
- C1QA (complement C1q A chain)
- CCL18 (C-C motif chemokine ligand 18)
- GNAT1 (G protein subunit alpha transducin 1)
- BTF3P11 (basic transcription factor 3 pseudogene 11)
- CLCNKB (chloride voltage-gated channel Kb)
- SHTN1 (shootin 1)
- ST3GAL6 (ST3 beta-galactoside alpha-2,3-sialyltransferase 6)
- ITGA5 (integrin subunit alpha 5)
- PMP22 (peripheral myelin protein 22)
- GPATCH1 (G-patch domain containing 1)
- ACAA2 (acetyl-CoA acyltransferase 2)
- RFX1 (regulatory factor X1)
- DNAJA2 (DnaJ heat shock protein family (Hsp40) member A2)
- ABHD2 (abhydrolase domain containing 2, acylglycerol lipase)
- ITGA2 (integrin subunit alpha 2)
- LIN7C (lin-7 cell polarity scaffold C)
- ATOSB (atos homolog B)
- CIAPIN1 (cytokine induced apoptosis inhibitor 1)
- PKLR (pyruvate kinase L/R)
- ORC1 (origin recognition complex subunit 1)
- ING1 (inhibitor of growth family member 1)
- NCK2 (NCK adaptor protein 2)
- GGCX (gamma-glutamyl carboxylase)
- ELOC (elongin C)
- ADCY9 (adenylate cyclase 9)
- GTF2H2B (general transcription factor IIH subunit 2B (pseudogene))
- WSB2 (WD repeat and SOCS box containing 2)
- ATP2C1 (ATPase secretory pathway Ca2+ transporting 1)
- PNLIPRP2 (pancreatic lipase related protein 2 (gene/pseudogene))
- RREB1 (ras responsive element binding protein 1)
- RPL18 (ribosomal protein L18)
- KIF1B (kinesin family member 1B)
- WASHC3 (WASH complex subunit 3)
- ADRA2B (adrenoceptor alpha 2B)
- EDA2R (ectodysplasin A2 receptor)
- RPA1 (replication protein A1)
- AGO2 (argonaute RISC catalytic component 2)
- C1QB (complement C1q B chain)
- PHC1 (polyhomeotic homolog 1)
- ADGRG1 (adhesion G protein-coupled receptor G1)
- CLSTN3 (calsyntenin 3)
- CTNNA1 (catenin alpha 1)
- EPB41L3 (erythrocyte membrane protein band 4.1 like 3)
- CSF2RA (colony stimulating factor 2 receptor subunit alpha)
- PPP2R5D (protein phosphatase 2 regulatory subunit B'delta)
- MBNL1 (muscleblind like splicing regulator 1)
- BAZ2A (bromodomain adjacent to zinc finger domain 2A)
- TRIM13 (tripartite motif containing 13)
- NPBWR2 (neuropeptides B and W receptor 2)
- YME1L1 (YME1 like 1 ATPase)
- PAGR1 (PAXIP1 associated glutamate rich protein 1)
- APOBEC3B (apolipoprotein B mRNA editing enzyme catalytic subunit 3B)
- PRY (PTPN13 like Y-linked)
- BTBD2 (BTB domain containing 2)
- COL4A3 (collagen type IV alpha 3 chain)
- NPEPL1 (aminopeptidase like 1)
- TBC1D1 (TBC1 domain family member 1)
- HYAL4 (hyaluronidase 4)
- CERS4 (ceramide synthase 4)
- SFI1 (SFI1 centrin binding protein)
- DNAH3 (dynein axonemal heavy chain 3)
- DMWD (DM1 locus, WD repeat containing)
- OTOF (otoferlin)
- REEP4 (receptor accessory protein 4)
- PPP2R5B (protein phosphatase 2 regulatory subunit B'beta)
- LAP3 (leucine aminopeptidase 3)
- BMP8A (bone morphogenetic protein 8a)
- PPIA (peptidylprolyl isomerase A)
- ARFIP1 (ARF interacting protein 1)
- KLHL35 (kelch like family member 35)
- APOBEC3A (apolipoprotein B mRNA editing enzyme catalytic subunit 3A)
- IL16 (interleukin 16)
- PRDM10 (PR/SET domain 10)
- LHCGR (luteinizing hormone/choriogonadotropin receptor)
- TRPM3 (transient receptor potential cation channel subfamily M member 3)
- ALMS1 (ALMS1 centrosome and basal body associated protein)
- ITPKC (inositol-trisphosphate 3-kinase C)
- EPS8L1 (EPS8 signaling adaptor L1)
- KHDRBS3 (KH RNA binding domain containing, signal transduction associated 3)
- MLNR (motilin receptor)
- IFNA2 (interferon alpha 2)
- PARD3 (par-3 family cell polarity regulator)
- BFSP1 (beaded filament structural protein 1)
- INF2 (inverted formin 2)
- ZNF362 (zinc finger protein 362)
- CYTH1 (cytohesin 1)
- B3GALT4 (beta-1,3-galactosyltransferase 4)
- SERPINB13 (serpin family B member 13)
- FBLN2 (fibulin 2)
- OR10J1 (olfactory receptor family 10 subfamily J member 1)
- FAM234B (family with sequence similarity 234 member B)
- IPO9 (importin 9)
- IL13RA1 (interleukin 13 receptor subunit alpha 1)
- ZWINT (ZW10 interacting kinetochore protein)
- DBP (D-box binding PAR bZIP transcription factor)
- SRCAP (Snf2 related CREBBP activator protein)
- CYP1A2 (cytochrome P450 family 1 subfamily A member 2)
- RAP1GAP (RAP1 GTPase activating protein)
- C11orf71 (chromosome 11 open reading frame 71)
- LOC100499177
- NSUN5 (NOP2/Sun RNA methyltransferase 5)
- CORIN (corin, serine peptidase)
- ITGA6 (integrin subunit alpha 6)
- WIPF2 (WAS/WASL interacting protein family member 2)
- EPS8 (EGFR pathway substrate 8, signaling adaptor)
- NQO2 (N-ribosyldihydronicotinamide:quinone dehydrogenase 2)
- AOX1 (aldehyde oxidase 1)
- TCF12 (transcription factor 12)
- SOX11 (SRY-box transcription factor 11)
- LGI1 (leucine rich glioma inactivated 1)
- AGPAT5 (1-acylglycerol-3-phosphate O-acyltransferase 5)
- ITGA8 (integrin subunit alpha 8)
- ARID5B (AT-rich interaction domain 5B)
- ADRA1A (adrenoceptor alpha 1A)
- PPP1R14B (protein phosphatase 1 regulatory inhibitor subunit 14B)
- EDA (ectodysplasin A)
- PIGH (phosphatidylinositol glycan anchor biosynthesis class H)
- ITGB3 (integrin subunit beta 3)
- ERG (ETS transcription factor ERG)
- PRX (periaxin)
- PIN1P1 (peptidylprolyl cis/trans isomerase, NIMA-interacting 1 pseudogene 1)
- CCKBR (cholecystokinin B receptor)

Down-regulated or lower (124):
- DKC1 (dyskerin pseudouridine synthase 1)
- CASP10 (caspase 10)
- TRAPPC6A (trafficking protein particle complex subunit 6A)
- SH3BP5 (SH3 domain binding protein 5)
- ANKRD12 (ankyrin repeat domain 12)
- ZSCAN12 (zinc finger and SCAN domain containing 12)
- DOCK5 (dedicator of cytokinesis 5)
- ARL2BP (ARF like GTPase 2 binding protein)
- ARHGAP35 (Rho GTPase activating protein 35)
- CLEC4M (C-type lectin domain family 4 member M)
- CDADC1 (cytidine and dCMP deaminase domain containing 1)
- EVL (Enah/Vasp-like)
- WASF3 (WASP family member 3)
- ZNF91 (zinc finger protein 91)
- NR1H2 (nuclear receptor subfamily 1 group H member 2)
- ABCC3 (ATP binding cassette subfamily C member 3)
- CD86 (CD86 molecule)
- ADAM23 (ADAM metallopeptidase domain 23)
- DRAM1 (DNA damage regulated autophagy modulator 1)
- XBP1 (X-box binding protein 1)
- ARHGEF6 (Rac/Cdc42 guanine nucleotide exchange factor 6)
- CPNE6 (copine 6)
- CD81 (CD81 molecule)
- CALY (calcyon neuron specific vesicular protein)
- CREB1 (cAMP responsive element binding protein 1)
- B3GALT1 (beta-1,3-galactosyltransferase 1)
- NRCAM (neuronal cell adhesion molecule)
- PPID (peptidylprolyl isomerase D)
- TCERG1 (transcription elongation regulator 1)
- ARID1A (AT-rich interaction domain 1A)
- FAM131B (family with sequence similarity 131 member B)
- COL10A1 (collagen type X alpha 1 chain)
- BOP1 (BOP1 ribosomal biogenesis factor)
- LHX1 (LIM homeobox 1)
- FAM120A (family with sequence similarity 120 member A)
- ALDH9A1 (aldehyde dehydrogenase 9 family member A1)
- SNHG20 (small nucleolar RNA host gene 20)
- CHRNB3 (cholinergic receptor nicotinic beta 3 subunit)
- BNC2 (basonuclin zinc finger protein 2)
- CDHR1 (cadherin related family member 1)
- ATP2C1 (ATPase secretory pathway Ca2+ transporting 1)
- SPR (sepiapterin reductase)
- SESN1 (sestrin 1)
- CLCN7 (Cl-/H+ antiporter 7)
- ZNF862 (zinc finger protein 862)
- GPR161 (G protein-coupled receptor 161)
- GDF3 (growth differentiation factor 3)
- NQO1 (NAD(P)H quinone dehydrogenase 1)
- AICDA (activation induced cytidine deaminase)
- GAPDH (glyceraldehyde-3-phosphate dehydrogenase)
- ATAD2 (ATPase family AAA domain containing 2)
- COL11A1 (collagen type XI alpha 1 chain)
- IFNW1 (interferon omega 1)
- NTRK2 (neurotrophic receptor tyrosine kinase 2)
- COL16A1 (collagen type XVI alpha 1 chain)
- ADAR (adenosine deaminase RNA specific)
- CARMIL1 (capping protein regulator and myosin 1 linker 1)
- TMEM109 (transmembrane protein 109)
- TFAP2A (transcription factor AP-2 alpha)
- DAXX (death domain associated protein)
- BCAT1 (branched chain amino acid transaminase 1)
- RFNG (RFNG O-fucosylpeptide 3-beta-N-acetylglucosaminyltransferase)
- ART3 (ADP-ribosyltransferase 3 (inactive))
- CD24 (CD24 molecule)
- F11R (F11 receptor)
- RAC2 (Rac family small GTPase 2)
- FOLH1 (folate hydrolase 1)
- PIGB (phosphatidylinositol glycan anchor biosynthesis class B)
- ETS2 (ETS proto-oncogene 2, transcription factor)
- BHLHE40 (basic helix-loop-helix family member e40)
- SLC37A4 (solute carrier family 37 member 4)
- CACYBP (calcyclin binding protein)
- DPYD (dihydropyrimidine dehydrogenase)
- CRB1 (crumbs cell polarity complex component 1)
- CA14 (carbonic anhydrase 14)
- CLN8 (CLN8 transmembrane ER and ERGIC protein)
- ADAMTS7 (ADAM metallopeptidase with thrombospondin type 1 motif 7)
- CLEC1B (C-type lectin domain family 1 member B)
- BCLAF1 (BCL2 associated transcription factor 1)
- DNAJC12 (DnaJ heat shock protein family (Hsp40) member C12)
- EIF5A2 (eukaryotic translation initiation factor 5A2)
- NOSIP (nitric oxide synthase interacting protein)
- LINC00472 (long independently transcribed non-coding RNA 472)
- ARHGAP25 (Rho GTPase activating protein 25)
- GPRASP3 (G protein-coupled receptor associated sorting protein family member 3)
- HNRNPL (heterogeneous nuclear ribonucleoprotein L)
- ABCG1 (ATP binding cassette subfamily G member 1)
- ZSCAN16 (zinc finger and SCAN domain containing 16)
- ANKRA2 (ankyrin repeat family A member 2)
- CALU (calumenin)
- ALDH3A2 (aldehyde dehydrogenase 3 family member A2)
- EP300 (EP300 lysine acetyltransferase)
- ALDOA (aldolase, fructose-bisphosphate A)
- ERVMER34-1 (endogenous retrovirus group MER34 member 1, envelope)
- TFDP1 (transcription factor Dp-1)
- API5 (apoptosis inhibitor 5)
- SACK1E (scaffolding CK1 anchoring protein E)
- CHRNA4 (cholinergic receptor nicotinic alpha 4 subunit)
- PPWD1 (peptidylprolyl isomerase domain and WD repeat containing 1)
- ADCK2 (aarF domain containing kinase 2)
- DTX2 (deltex E3 ubiquitin ligase 2)
- ACYP2 (acylphosphatase 2)
- CDKN2D (cyclin dependent kinase inhibitor 2D)
- PXN (paxillin)
- PSME2 (proteasome activator subunit 2)
- PUF60 (poly(U) binding splicing factor 60)
- TNFRSF4 (TNF receptor superfamily member 4)
- ERLIN1 (ER lipid raft associated 1)
- GYG2 (glycogenin 2)
- CDKN1C (cyclin dependent kinase inhibitor 1C)
- NOX4 (NADPH oxidase 4)
- CMAS (cytidine monophosphate N-acetylneuraminic acid synthetase)
- HHEX (hematopoietically expressed homeobox)
- ANKRD36BP2 (ankyrin repeat domain 36B pseudogene 2)
- ZYX (zyxin)
- CLN3 (CLN3 lysosomal/endosomal transmembrane protein, battenin)
- NR3C1 (nuclear receptor subfamily 3 group C member 1)
- CFLAR (CASP8 and FADD like apoptosis regulator)
- CIB2 (calcium and integrin binding family member 2)
- ZZEF1 (zinc finger ZZ-type and EF-hand domain containing 1)
- ADCY2 (adenylate cyclase 2)
- AMIGO2 (adhesion molecule with Ig like domain 2)
- BTN3A1 (butyrophilin subfamily 3 member A1)
- RPN1 (ribophorin I)

Gene set: CPC004 HCC515 24H-BRD-K47635719 (dexamethasone acetate)-10.0
